Organism: Homo sapiens
Source: Enrichr library TF-LOF Expression from GEO (part 3 of 3)
Set type: genes differentially expressed after knockdown, knockout, mutation or overexpression of the named gene
Resource: http://www.ncbi.nlm.nih.gov/geo/

Up-regulated or higher, continued:
PBDC1, PBLD, PBRM1, PBX1, PCAT4, PCAT6, PCBP1-AS1, PCBP2, PCCA, PCDH10, PCDH17, PCDH18, PCDH7, PCDH8, PCDHA1, PCDHA6, PCDHB10, PCDHB13, PCDHB6, PCDHGA1, PCDHGA4, PCED1A, PCGF2, PCGF5, PCIF1,
PCK2, PCM1, PCMT1, PCMTD1, PCMTD2, PCNP, PCNT, PCNX1, PCP4, PCSK1, PCSK5, PCSK6, PCSK7, PCYOX1, PCYT1A, PDAP1, PDCD10, PDCD11, PDCD1LG2, PDCD2, PDCD4, PDCD6, PDCD6IP, PDCL, PDCL3P4,
PDE12, PDE1C, PDE3A, PDE3B, PDE4B, PDE4D, PDE4DIP, PDE5A, PDE6D, PDE7B, PDE8B, PDGFA, PDGFB, PDGFRA, PDGFRB, PDHA1, PDHB, PDHX, PDIA3, PDIA4, PDIA5, PDIA6, PDK2, PDK3, PDK4,
PDLIM3, PDLIM4, PDLIM5, PDLIM7, PDP1, PDP2, PDPK1, PDPN, PDPR, PDS5A, PDS5B, PDSS1, PDSS2, PDXK, PDZD2, PDZD8, PDZRN4, PEA15, PEBP1, PEDS1, PEG10, PEG3, PELI1, PELO, PELP1,
PENK, PEPD, PERP, PET100, PET117, PEX1, PEX11A, PEX11B, PEX12, PEX13, PEX14, PEX16, PEX2, PEX26, PEX39, PEX5L, PEX6, PEX7, PFDN5, PFDN6, PFKL, PFKP, PGAP1, PGAP4, PGBD3,
PGCKA1, PGK1, PGLS, PGM1, PGM2, PGM2L1, PGPEP1, PGRMC1, PHACTR4, PHAX, PHB1, PHF10, PHF14, PHF19, PHF20, PHF23, PHF24, PHF3, PHF7, PHGDH, PHKB, PHLDA1, PHLDB2, PHOSPHO2, PHPT1,
PHTF1, PHTF2, PHYH, PHYHD1, PHYKPL, PI15, PI16, PI4KB, PIAS1, PICALM, PID1, PIERCE1, PIEZO1, PIEZO2, PIF1, PIGB, PIGG, PIGK, PIGL, PIGO, PIGP, PIGS, PIGU, PIK3C2A, PIK3C2B,
PIK3C3, PIK3CA, PIK3CB, PIK3CD, PIK3CG, PIK3R1, PIK3R3, PIK3R4, PIKFYVE, PILRB, PIM1, PIN4, PIP4K2A, PIP4K2C, PIP5K1A, PIR, PISD, PITPNA, PITPNA-AS1, PITPNM2, PITX2, PIWIL4, PJA2, PKD1P1, PKD2,
PKIB, PKMYT1, PKN2, PKNOX1, PKP2, PKP4, PLA2G12A, PLA2G2F, PLA2G4A, PLAAT1, PLAAT3, PLAAT4, PLAC8L1, PLAGL1, PLAT, PLAU, PLAUR, PLBD2, PLCB1, PLCB4, PLCE1, PLCH1, PLD1, PLD5, PLEC,
PLEKHA2, PLEKHA4, PLEKHA6, PLEKHA7, PLEKHA8, PLEKHF1, PLEKHG3, PLEKHH2, PLEKHM3, PLEKHO1, PLGRKT, PLIN5, PLK4, PLN, PLOD1, PLOD2, PLOD3, PLP1, PLP2, PLPBP, PLPP1, PLPP2, PLPP3, PLPP5, PLPP6,
PLPPR2, PLS1, PLS3, PLSCR1, PLXNA1, PLXNA2, PLXNA4, PLXNC1, PLXND1, PMAIP1, PMEPA1, PMF1, PML, PMP22, PMPCA, PMS2P1, PMS2P3, PMVK, PNISR, PNKD, PNMA1, PNMA6A, PNMA8A, PNN, PNPLA3,
PNPLA6, PNPLA8, PNPT1, POC1B, PODXL, POFUT2, POFUT3, POFUT4, POGK, POGLUT1, POGLUT2, POGLUT3, POLDIP3, POLE, POLG2, POLI, POLQ, POLR1D, POLR1H, POLR2C, POLR2D, POLR2E, POLR2G, POLR2J2, POLR2J4,
POLR2K, POLR2L, POLR3E, POLR3G, POLR3GL, POLRMT, POM121C, POMGNT1, POMGNT2, POMT2, PON2, POPDC1, POSTN, POT1, POU2F2, POU2F3, POU4F1, POU6F2, POU6F2-AS2, PPA1, PPA2, PPARA, PPARD, PPARGC1A, PPARGC1B,
PPFIA1, PPFIBP1, PPHLN1, PPIB, PPIC, PPID, PPIE, PPIF, PPIG, PPIL1, PPIL2, PPIL4, PPM1A, PPM1B, PPM1N, PPOX, PPP1CA, PPP1CB, PPP1CC, PPP1R12C, PPP1R14B, PPP1R2, PPP1R21, PPP1R35, PPP1R36,
PPP1R3C, PPP1R3D, PPP1R3E, PPP1R7, PPP1R8, PPP1R9A, PPP2R1B, PPP2R2B, PPP2R2C, PPP2R2D, PPP2R3A, PPP2R3C, PPP2R5A, PPP2R5B, PPP2R5C, PPP2R5E, PPP3CA, PPP3CB, PPP4R2, PPP4R3B, PPP5C, PPP6C, PPP6R2, PPP6R3, PPRC1,
PPT1, PQBP1, PRADC1, PRAG1, PRC1, PRCC, PRDM10, PRDM11, PRDM16, PRDM4, PRDX2, PRDX4, PRDX5, PREP, PREPL, PRICKLE1, PRKAA2, PRKACB, PRKAG1, PRKAG2, PRKAR1A, PRKAR2A, PRKAR2B, PRKCA, PRKCB,
PRKCH, PRKCQ, PRKCSH, PRKCZ, PRKD1, PRKDC, PRKG1, PRKN, PRKRA, PRKRIP1, PRLR, PRMT5, PRMT6, PRNP, PROCA1, PROCR, PROM1, PROM2, PRORP, PROSER1, PROSER2, PRP4K, PRPF18, PRPF3, PRPF38A,
PRPF38B, PRPF39, PRPF40A, PRPF6, PRPF8, PRPS1, PRPSAP2, PRR15, PRR3, PRR5-ARHGAP8, PRRC2B, PRRC2C, PRRX1, PRSS22, PRSS23, PRSS3, PRTFDC1, PRTG, PRUNE2, PSAP, PSAT1, PSEN1, PSIP1, PSMA4, PSMB7,
PSMC1, PSMC2, PSMC3, PSMC4, PSMC5, PSMD1, PSMD10, PSMD12, PSMD4, PSMD7, PSME3IP1, PSMF1, PSMG2, PTAR1, PTBP1, PTBP3, PTCH1, PTDSS1, PTEN, PTENP1, PTER, PTGER4, PTGFRN, PTGR1, PTHLH,
PTK2, PTK7, PTN, PTOV1, PTP4A1, PTP4A2, PTPDC1, PTPMT1, PTPN11, PTPN14, PTPN21, PTPN22, PTPN3, PTPRB, PTPRD, PTPRF, PTPRG, PTPRJ, PTPRK, PTPRO, PTPRS, PTPRZ1, PTRH2, PTRHD1, PTTG1IP,
PTX3, PUDP, PUM1, PUM2, PUM3, PURA, PURG, PVR, PVT1, PWWP2B, PWWP3B, PXDC1, PXDN, PXK, PXN, PXYLP1, PYCARD, PYCR1, PYCR2, PYGB, PYY, QKI, QPCT, QRSL1, QSER1,
QSOX1, QSOX2, R11494, R11532, R20647, R25153, R39769, R3HCC1L, R3HDM4, R68807, R80241, R88721, R98767, RAB10, RAB11A, RAB11B, RAB11FIP3, RAB11FIP4, RAB11FIP5, RAB14, RAB18, RAB1A, RAB20, RAB21, RAB22A,
RAB27A, RAB28, RAB29, RAB2A, RAB2B, RAB31, RAB34, RAB35, RAB39B, RAB3C, RAB3D, RAB3GAP1, RAB3GAP2, RAB40C, RAB4A, RAB5A, RAB6B, RAB6C, RAB7A, RABEP1, RABEP2, RABEPK, RABGAP1, RABGAP1L, RABL3,
RABL6, RAC1, RACGAP1P1, RAD1, RAD17, RAD21, RAD23A, RAD23B, RAD51AP1, RAD51B, RAD52, RAE1, RAF1, RAI2, RALA, RALB, RALGAPA2, RALGAPB, RALGPS2, RANBP10, RANBP2, RANBP3, RANGAP1, RANGRF, RAP1A,
RAP1B, RAP1GAP2, RAP1GDS1, RAP2A, RAP2C, RAPGEF1, RAPGEF4, RAPH1, RARA, RARB, RARG, RASA1, RASA2, RASA4, RASAL1, RASL12, RASSF4, RAVER2, RB1CC1, RBAK, RBBP4, RBBP6, RBBP7, RBBP8, RBBP9,
RBCK1, RBFA, RBFOX2, RBKS, RBL2, RBM12, RBM17, RBM22, RBM23, RBM24, RBM25, RBM26, RBM27, RBM33, RBM39, RBM4, RBM42, RBM48, RBM6, RBM7, RBM8A, RBMS1, RBMS3, RBMX, RBMX2,
RBP1, RBP4, RBP7, RBPJ, RC3H2, RCAN3, RCBTB1, RCBTB2, RCC1, RCE1, RCHY1, RCL1, RCN1, RCN3, RCOR1, RDH10, RDH11, RECK, RECQL, RECQL4, RECQL5, REEP1, REEP2, REEP3, REEP4,
REEP5, REEP6, RELB, RELCH, RELL1, RELT, REPIN1, REPS2, RER1, RERG, REST, RETREG2, REV3L, REX1BD, REXO2, RFC1, RFC3, RFLNA, RFT1, RGL1, RGL3, RGMB, RGPD6, RGS10, RGS12,
RGS17, RGS2, RGS22, RGS5, RGS7, RHBDD3, RHEBL1, RHNO1, RHOA, RHOB, RHOBTB3, RHOJ, RHOT1, RHOU, RIDA, RIGI, RIMBP2, RIMKLB, RIMOC1, RIMS1, RIMS2, RIN1, RIN2, RIN3, RIOK2,
RIOK3, RIOX2, RIPK4, RIT1, RIT2, RLF, RLIM, RMDN1, RMDN2, RMDN3, RMND1, RMND5A, RMP64, RNASE4, RNASEH2A, RNASEK, RNASEL, RNF11, RNF114, RNF115, RNF123, RNF126, RNF130, RNF139, RNF14,
RNF144A, RNF145, RNF146, RNF149, RNF168, RNF169, RNF170, RNF180, RNF19A, RNF2, RNF20, RNF213, RNF217, RNF26, RNF34, RNF38, RNF44, RNF5, RNF6, RNF8, RNGTT, RNLS, RNPC3, RNPS1, RO60,
ROBO4, ROCK1, ROCK2, ROMO1, ROR1, RORA, RORB, RP9, RPA4, RPAIN, RPAP3, RPE, RPF1, RPGRIP1L, RPH3AL, RPL10, RPL10A, RPL10L, RPL13, RPL13A, RPL14, RPL15, RPL17, RPL18, RPL18AP3,
RPL22, RPL22L1, RPL26, RPL26L1, RPL28, RPL29, RPL31, RPL32P3, RPL35A, RPL36, RPL36AL, RPL4, RPL5, RPL7A, RPLP0P6, RPLP2, RPN1, RPN2, RPP25L, RPP30, RPRD1A, RPRM, RPS14, RPS15A, RPS19,
RPS20, RPS21, RPS26, RPS28, RPS6, RPS6KA3, RPS7, RPS9, RPUSD1, RRAGA, RRAGC, RRAGD, RRBP1, RREB1, RRM1, RRM2, RRM2B, RRN3P1, RRP15, RRP36, RRP8, RSAD2, RSBN1, RSF1, RSKR,
RSL1D1, RSL24D1, RSPRY1, RSRC1, RSRC2, RSU1, RTCA, RTEL1, RTF2, RTL6, RTL8A, RTL8C, RTN1, RTN2, RTN3, RTN4, RTP4, RTRAF, RUFY1, RUFY2, RUMY1, RUNDC3B, RUNX1, RUNX3, RUSC1,
RUSC1-AS1, RUSC2, RWDD1, RWDD2B, RWDD3, RWDD4, RXFP1, RXRG, RYBP, S100A10, S100A13, S100A14, S100A16, S100A2, S100A4, S100A5, S100PBP, S1PR2, S1PR3, SAA2, SACK1B, SAFB2, SALL1, SALL2, SAMD11,
SAMD12, SAMD13, SAMD4A, SAMD4B, SAMD8, SAMD9, SAMHD1, SAMM50, SAMTOR, SAP30BP, SAP30L, SAPCD2, SAR1B, SARAF, SARNP, SARS1, SART3, SASH1, SAT1, SAT2, SATB1, SAV1, SAYSD1, SBDSP1, SBK1,
SBSPON, SC5D, SCAF11, SCAF8, SCAMP1, SCAMP3, SCAMP4, SCAND1, SCAP, SCARB1, SCARB2, SCD, SCD5, SCG2, SCG3, SCG5, SCLT1, SCN2A, SCN2B, SCN3A, SCN9A, SCNN1A, SCOC, SCP2, SCPEP1,
SCRN3, SCUBE3, SCYL1, SCYL2, SDC1, SDC4, SDCCAG8, SDF2, SDF2L1, SDF4, SDHAF1, SDHAF3, SDHAF4, SDHAP2, SDHAP3, SDHC, SDHD, SDK1, SDR16C5, SDS, SEC14L1, SEC22A, SEC22B, SEC22C, SEC23B,
SEC23IP, SEC24A, SEC24B, SEC24D, SEC61A1, SEC61A2, SEC61B, SEC63, SECISBP2, SEH1L, SEL1L, SEL1L3, SELENBP1, SELENOI, SELENOO, SELENOT, SEMA3A, SEMA3C, SEMA3E, SEMA3F, SEMA3G, SEMA4B, SEMA4C, SEMA4D, SEMA5A,
SEMA6A, SEMA7A, SENP3, SENP8, SEPHS1, SEPHS2, SEPSECS, SEPTIN10, SEPTIN2, SEPTIN5, SEPTIN6, SEPTIN9, SERAC1, SERBP1, SERF1B, SERF2, SERHL2, SERINC3, SERP1, SERP2, SERPINA1, SERPINA3, SERPINA6, SERPINB1, SERPINB6,
SERPINB9, SERPINE1, SERPINE2, SERPINH1, SERPINI1, SERTAD1, SERTAD3, SERTAD4, SERTAD4-AS1, SESN2, SESN3, SESTD1, SET, SETBP1, SETD1A, SETD2, SETD5, SETD7, SETDB1, SETX, SEZ6L2, SF1, SF3A1, SF3B1, SF3B3,
SF3B5, SF3B6, SFPQ, SFRP1, SFRP4, SFSWAP, SFTA3, SFXN1, SFXN3, SGCB, SGF29, SGMS1, SGMS2, SGO2, SGPL1, SGPP1, SGSH, SH2B1, SH2B3, SH3BGRL, SH3BGRL2, SH3BP2, SH3BP4, SH3BP5, SH3D19,
SH3GL2, SH3GLB1, SH3KBP1, SH3PXD2A, SH3PXD2B, SH3TC1, SHE, SHFL, SHISA2, SHISA3, SHISA5, SHISA9, SHLD1, SHMT1, SHMT2, SHOC2, SHQ1, SHROOM1, SHROOM3, SIAH1, SIGIRR, SIGMAR1, SIK1, SIK3, SIKE1,
SIL1, SILC1, SIM1, SIMC1, SIN3A, SINHCAF, SIPA1L2, SIRAL1, SIRT1, SIRT4, SIRT5, SIX1, SIX3, SKAP2, SKIC8, SKIDA1, SKIL, SKP1, SKP2, SLAIN1, SLAIN2, SLAMF7, SLBP, SLC11A1, SLC11A2,
SLC12A2, SLC12A2-DT, SLC13A2, SLC13A3, SLC15A4, SLC16A1, SLC16A10, SLC16A14, SLC16A3, SLC16A4, SLC16A6, SLC16A9, SLC17A5, SLC17A6, SLC18A3, SLC18B1, SLC19A1, SLC19A2, SLC19A3, SLC1A1, SLC1A3, SLC1A4, SLC1A5, SLC20A1, SLC20A2,
SLC22A3, SLC22A4, SLC22A5, SLC23A2, SLC25A12, SLC25A13, SLC25A15, SLC25A17, SLC25A21, SLC25A22, SLC25A23, SLC25A27, SLC25A28, SLC25A29, SLC25A34, SLC25A37, SLC25A46, SLC25A5, SLC25A6, SLC26A11, SLC27A2, SLC27A5, SLC29A1, SLC29A2, SLC2A1,
SLC2A1-DT, SLC2A10, SLC2A12, SLC2A4RG, SLC2A5, SLC2A6, SLC30A1, SLC30A4, SLC30A5, SLC30A7, SLC30A9, SLC31A1, SLC33A1, SLC35A2, SLC35A3, SLC35A5, SLC35B2, SLC35C1, SLC35D1, SLC35D2, SLC35E1, SLC35E3, SLC35F2, SLC35F3, SLC35F6,
SLC35G1, SLC35G2, SLC37A3, SLC38A1, SLC38A10, SLC38A12, SLC38A2, SLC38A7, SLC38A9, SLC39A1, SLC39A11, SLC39A14, SLC39A6, SLC39A8, SLC39A9, SLC3A2, SLC41A1, SLC41A2, SLC41A3, SLC43A2, SLC43A3, SLC44A1, SLC44A2, SLC44A3, SLC44A5,
SLC45A3, SLC46A1, SLC46A3, SLC47A1, SLC49A4, SLC4A1AP, SLC4A2, SLC4A4, SLC4A7, SLC4A8, SLC52A2, SLC5A6, SLC61A1, SLC66A2, SLC67A1, SLC67A2, SLC68A1, SLC6A15, SLC6A17, SLC6A5, SLC6A6, SLC6A8, SLC6A9, SLC71A1, SLC7A1,
SLC7A11, SLC7A2, SLC7A5, SLC7A6, SLC8A1, SLC8A3, SLC8B1, SLC9A1, SLC9A3-OT1, SLC9A5, SLC9A6, SLC9D1, SLCO1B3, SLCO2A1, SLCO3A1, SLCO4A1, SLF1, SLFN5, SLPI, SLU7, SMAD1, SMAD2, SMAD3, SMAD4, SMAD5,
SMAD7, SMAD9, SMAGP, SMAP1, SMARCA1, SMARCA2, SMARCA4, SMARCA5, SMARCC1, SMARCD3, SMARCE1, SMC1A, SMC2, SMC5, SMCHD1, SMDT1, SMG1, SMG7, SMIM12, SMIM13, SMIM14, SMIM19, SMIM20, SMIM26, SMKR1,
SMNDC1, SMOX, SMPDL3A, SMR3A, SMTN, SMU1, SMURF1, SMYD3, SNAP23, SNAPC4, SNAPIN, SNCAIP, SND1-IT1, SNHG1, SNHG10, SNHG12, SNHG15, SNHG17, SNHG29, SNHG6, SNORA28, SNORA68, SNORD50B, SNRK, SNRNP200,
SNRNP35, SNRPA1, SNRPB2, SNRPD3, SNTB1, SNUPN, SNURF, SNW1, SNX1, SNX10, SNX13, SNX15, SNX17, SNX19, SNX2, SNX24, SNX25, SNX27, SNX29, SNX3, SNX30, SNX5, SNX6, SNX7, SNX8,
SOAT1, SOAT2, SOBP, SOCS2, SOCS5, SOCS6, SOD2, SON, SORBS1, SORBS2, SORL1, SORT1, SOS1, SOS2, SOWAHC, SOX11, SOX2, SOX4, SOX5, SOX6, SOX9, SP100, SP110, SP3, SP8,
SPA17, SPACA9, SPAG16, SPAG4, SPAG9, SPANXA2, SPARC, SPARCL1, SPART, SPATA13, SPATA17, SPATA24, SPATA2L, SPATA7, SPATA9, SPATC1L, SPATS2L, SPCS1, SPCS3, SPDYE1, SPECC1, SPECC1L, SPEN, SPG11, SPG21,
SPG7, SPHAR, SPHK2, SPIDR, SPIN1, SPIN4, SPINK6, SPINT1, SPINT2, SPIRE1, SPN, SPNS1, SPOCD1, SPON2, SPOP, SPOPL, SPP1, SPPL2A, SPPL3, SPR, SPRN, SPRTN, SPRY2, SPRY4, SPSB3,
SPTAN1, SPTBN1, SPTBN2, SPTLC1, SPTLC2, SPTLC3, SPTSSA, SQLE, SQOR, SQSTM1, SRA1, SRD5A1, SREBF1, SREK1, SREK1IP1, SRFBP1, SRGAP1, SRGAP2B, SRP14, SRP54, SRP68, SRP72, SRP9, SRPK2, SRPRA,
SRPRB, SRPX, SRPX2, SRR, SRRM1, SRRM2, SRRT, SRSF1, SRSF11, SRSF2, SRSF3, SRSF4, SRSF5, SRSF6, SRSF7, SRSF8, SRXN1, SSB, SSBP1, SSBP2, SSBP3, SSBP4, SSH1, SSPN, SSR1,
SSR3, SSRP1, SSTR2, SSU72, SSX2IP, ST13, ST3GAL1, ST3GAL4, ST6GAL2, ST6GALNAC4, ST7, STAG1, STAG2, STAG3L1, STAM, STARD3, STARD3NL, STAT1, STAT2, STAT3, STAU1, STAU2, STC1, STC2, STEAP1,
STEAP1B, STEAP3, STEAP4, STIM2, STIP1, STK10, STK16, STK17A, STK17B, STK24, STK26, STK35, STK38L, STK39, STK4, STMN3, STOML1, STOML2, STON1, STON2, STOX2, STRA6, STRADB, STRAP, STRN,
STRN4, STT3A, STUB1, STX11, STX16, STX17, STX1A, STX6, STX7, STX8, STXBP3, STYX, STYXL1, SUB1, SUCLA2, SUCLG1, SUCLG2, SUDS3, SUGP2, SUGT1, SULF1, SULF2, SULT1A1, SULT1A4, SUMO1,
SUMO4, SUN2, SUPT16H, SUPT4H1, SURF1, SURF4, SUSD1, SUZ12P1, SV2A, SVIL, SWAP70, SWINGN, SWT1, SYAP1, SYBU, SYF2, SYK, SYNCRIP, SYNE2, SYNE3, SYNGR1, SYNJ1, SYNJ2, SYNJ2BP, SYNRG,
SYPL1, SYT11, SYT12, SYT13, SYT17, SYTL1, SYTL2, SYTL3, SYTL4, SYTL5, SYVN1, T57946, T70087, T70589, T86276, T86613, T89044, T91029, T93073, T94585, T97641, T99553, TAB2, TACC1, TACO1,
TADA1, TAF1, TAF11, TAF12, TAF15, TAF1C, TAF1D, TAF2, TAF4B, TAF6L, TAF7, TAF8, TAF9B, TAGAP, TAL1, TAMM41, TANC1, TAOK1, TAP1, TAP2, TAPBP, TAPBPL, TAPT1, TARDBP, TARS1,
TARS2, TASOR, TASOR2, TATDN1, TATDN3, TAX1BP1, TAX1BP3, TBC1D20, TBC1D22A, TBC1D23, TBC1D2B, TBC1D32, TBC1D4, TBC1D5, TBC1D8, TBC1D8B, TBCB, TBCD, TBCE, TBCK, TBKBP1, TBL1XR1, TBL2, TBPL1, TBX1,
TBX15, TBX3, TBX5, TBX5-AS1, TCAF1, TCAIM, TCEA1, TCEA2, TCEA3, TCEAL1, TCEAL2, TCEAL3, TCEAL4, TCEAL8, TCF12, TCF25, TCF4, TCF7L1, TCF7L2, TCFL5, TCIRG1, TCL1A, TCL6, TCN2, TCOF1,
TCP1, TCP11L2, TDG, TDO2, TDP1, TDP2, TDRD10, TDRD3, TDRD7, TDRG1, TDRKH, TDRP, TEAD1, TECPR1, TECPR2, TECR, TEFM, TEK, TEKT4P2, TENM2, TENM3, TENM4, TENT2, TENT5A, TEP1,
TERF1, TERF2, TERT, TES, TESC, TET3, TEX261, TEX9, TF, TFAP2A, TFAP2C, TFCP2, TFDP1, TFDP2, TFEB, TFEC, TFG, TFPI, TFPI2, TFPT, TFRC, TGFA, TGFB1, TGFB2, TGFBR1,
TGFBR2, TGFBR3, TGFBRAP1, TGIF1, TGM4, TGOLN2, THADA, THAP1, THAP10, THAP11, THAP2, THAP6, THAP8, THAP9, THBS1, THBS4, THG1L, THOC7, THOP1, THSD4, THTPA, THUMPD1, THUMPD3, THUMPD3-AS1, THY1,
THYN1, TIA1, TIAM2, TIE1, TIMCC, TIMM10B, TIMM29, TIMM8B, TIMM9, TIMP2, TIMP3, TINF2, TIPARP, TIPE1, TIPRL, TJP2, TKT, TLCD2, TLCD3A, TLE1, TLE2, TLE3, TLE4, TLK1, TLL1,
TLN1, TLN2, TLR1, TLR3, TLR5, TM2D1, TM2D2, TM4SF1, TM4SF20, TM6SF1, TM7SF2, TM7SF3, TM9SF1, TM9SF2, TM9SF3, TM9SF4, TMBIM6, TMC4, TMED10, TMED4, TMED5, TMED7-TICAM2, TMED8, TMED9, TMEFF2,
TMEM101, TMEM109, TMEM126A, TMEM126B, TMEM128, TMEM131L, TMEM132A, TMEM132D, TMEM132D-AS1, TMEM138, TMEM144, TMEM147, TMEM14A, TMEM150C, TMEM154, TMEM161A, TMEM161B, TMEM161B-DT, TMEM164, TMEM165, TMEM167A, TMEM170A, TMEM170B, TMEM176A, TMEM176B,
TMEM18, TMEM181, TMEM182, TMEM185B, TMEM186, TMEM201, TMEM203, TMEM204, TMEM209, TMEM214, TMEM218, TMEM242, TMEM243, TMEM245, TMEM248, TMEM250, TMEM256, TMEM258, TMEM259, TMEM260, TMEM267, TMEM273, TMEM33, TMEM38A, TMEM38B,
TMEM39A, TMEM39B, TMEM41A, TMEM41B, TMEM43, TMEM45A, TMEM47, TMEM51, TMEM62, TMEM63B, TMEM64, TMEM65, TMEM68, TMEM69, TMEM70, TMEM80, TMEM87A, TMEM87B, TMEM88, TMEM8B, TMEM9, TMEM97, TMF1, TMOD1, TMOD3,
TMPO, TMPRSS15, TMSB10, TMSB15A, TMSB15B, TMT1A, TMTC1, TMTC3, TMUB2, TMX1, TMX2, TNC, TNF, TNFAIP2, TNFAIP3, TNFAIP6, TNFAIP8, TNFRSF10A, TNFRSF10B, TNFRSF11B, TNFRSF12A, TNFRSF13B, TNFRSF19, TNFRSF21, TNFRSF8,
TNFRSF9, TNFSF10, TNFSF13, TNFSF9, TNIP1, TNKS, TNPO1, TNPO2, TNRC6B, TNXB, TOB1, TOE1, TOGARAM1, TOLLIP, TOM1L1, TOMM20, TOMM40, TOMM6, TOMM70, TOP2A, TOP3A, TOP3B, TOR1AIP1, TOR1AIP2, TOR1B,
TOR2A, TOR4A, TOX4, TP53AIP1, TP53BP1, TP53I11, TP53INP1, TP53INP2, TP53RK, TP63, TPBG, TPCN1, TPD52L1, TPGS1, TPM1, TPM2, TPM4, TPMT, TPP1, TPP2, TPR, TPRG1, TPSG1, TPST1, TPST2,
TPTE, TPTE2P6, TRA2B, TRABD2A, TRAF3IP2, TRAK1, TRAK2, TRAM1L1, TRAM2, TRAPPC10, TRAPPC11, TRAPPC2B, TRAPPC2L, TRAPPC3, TRAPPC5, TRAPPC6A, TRAPPC6B, TRBC1, TRBC2, TRD, TRIAP1, TRIB2, TRIB3, TRIL, TRIM13,
TRIM14, TRIM16, TRIM2, TRIM23, TRIM24, TRIM27, TRIM29, TRIM32, TRIM36, TRIM38, TRIM39-RPP21, TRIM4, TRIM44, TRIM52, TRIM56, TRIM6, TRIM6-TRIM34, TRIM61, TRIM69, TRIM8, TRIM9, TRIO, TRIP11, TRIP4, TRIQK,
TRIR, TRIT1, TRMT1, TRMT10B, TRMT11, TRMT112, TRMT13, TRMT1L, TRMT2B, TRMT5, TRMT61A, TRO, TRPC1, TRPM7, TRPS1, TRUB1, TSC22D2, TSEN15, TSEN2, TSEN54, TSFM, TSG101, TSGA10, TSHZ1, TSHZ2,
TSKU, TSLIG2, TSLIG3A, TSLIG3B, TSN, TSPAN11, TSPAN13, TSPAN14, TSPAN15, TSPAN2, TSPAN3, TSPAN31, TSPAN4, TSPAN5, TSPAN6, TSPYL1, TSPYL4, TSSK6, TST, TSTD2, TTBK2, TTC12, TTC14, TTC17, TTC19,
TTC23, TTC27, TTC28, TTC3, TTC33, TTC39A, TTL, TTLL12, TTLL5, TTTY14, TTYH3, TUB, TUBA1A, TUBA1B, TUBA1C, TUBB2B, TUBB6, TUBBP5, TUBD1, TUBGCP4, TUFT1, TUG1, TULP3, TULP4, TUSC3,
TUT7, TVP23B, TWF1, TWF2, TWIST1, TWSG1, TXLNA, TXLNGY, TXN, TXNDC17, TXNDC5, TXNDC9, TXNIP, TXNRD2, TXNRD3, TYMS, TYRO3, TYSND1, TYW1, TYW5, TZMP1, U2AF1, U2SURP, U53823, U61087,
U80774, UAP1, UBA5, UBA7, UBAC1, UBAC2, UBALD1, UBALD2, UBAP2, UBE2B, UBE2D3, UBE2E2, UBE2E3, UBE2G1, UBE2H, UBE2I, UBE2J1, UBE2K, UBE2L3, UBE2L6, UBE2O, UBE2QL1, UBE2V2, UBE2W, UBE3D,
UBE4A, UBFD1, UBIAD1, UBL7, UBN1, UBQLN1, UBQLN2, UBQLN3, UBR1, UBR2, UBR4, UBR7, UBTD2, UBTF, UBXN10, UBXN2A, UBXN2B, UBXN7, UCHL1, UCHL5, UCN, UCN2, UEVLD, UFC1, UFM1,
UGCG, UGDH, UGGT1, UGGT2, UGP2, UGT1A1, UGT1A3, UGT1A9, UGT2A3, UGT2B15, UGT3A1, UGT8, UHMK1, UHRF1, ULBP1, ULBP2, ULBP3, ULK1, UNC50, UNC5C, UNC5D, UPF3A, UPP1, UPRT, UQCC1,
UQCC2, UQCC4, UQCC5, UQCR10, UQCRB, UQCRC2, UQCRFS1, URGCP, URI1, USF3, USO1, USP10, USP15, USP16, USP22, USP24, USP25, USP3, USP30, USP32, USP33, USP34, USP36, USP38, USP39,
USP4, USP42, USP45, USP48, USP51, USP53, USP6NL, USP8, USP9X, USPL1, UST, UTP14A, UTP14C, UTP15, UTP18, UTP20, UTP23, UTRN, UVSSA, UXS1, VAMP3, VAMP4, VAMP7, VAMP8, VANGL1,
VANGL2, VAPA, VAPB, VARS1, VASH2, VAT1L, VAV3, VBP1, VCAN, VCF2, VCL, VCPKMT, VDAC2, VDAC3, VDR, VEGFA, VEGFC, VEPH1, VEZF1, VGLL4, VIPAS39, VIRMA, VKORC1L1, VLDLR, VMA21,
VNN1, VOPP1, VPS13A, VPS13B, VPS13C, VPS16, VPS26A, VPS26C, VPS29, VPS35, VPS35L, VPS37A, VPS41, VPS45, VPS4B, VPS50, VPS51, VPS52, VPS53, VPS54, VPS8, VPS9D1, VRK3, VRTN, VSIG10,
VSTM4, VTA1, VTI1B, VWA5A, W02209, W23691, W56760, W58461, W58601, W60691, W68845, W80457, W81110, W86659, W90446, WAC, WAPL, WARS2, WASF1, WASF2, WASH3P, WASHC1, WASHC2A, WASHC3, WASHC4,
WASIR2, WASL, WBP11, WBP2, WBP4, WDFY1, WDFY2, WDFY3, WDR1, WDR19, WDR24, WDR25, WDR26, WDR27, WDR33, WDR37, WDR44, WDR47, WDR48, WDR5, WDR54, WDR59, WDR6, WDR72, WDR86,
WEE1, WFDC2, WFDC21P, WHAMM, WHRN, WIPF1, WIPI2, WLS, WNK1, WNK2, WNT5A, WNT5B, WRAP53, WRAP73, WSCD1, WWC1, WWOX, WWTR1, XAF1, XBP1, XPA, XPNPEP1, XPNPEP3, XPO1, XPO5,
XPO6, XPO7, XPR1, XRCC3, XRCC4, XRCC5, XRCC6, XRN1, XRN2, XYLT2, YAE1, YAF2, YAP1, YARS1, YBEY, YBX1, YBX2, YIF1B, YIPF2, YIPF5, YIPF6, YJU2, YKT6, YME1L1, YPEL2,
YPEL5, YTHDC1, YTHDC2, YTHDF1, YTHDF3, YWHAB, YWHAE, YWHAH, Z25437, Z27446, ZBED10P, ZBED4, ZBED5, ZBED6, ZBED8L, ZBTB1, ZBTB10, ZBTB11, ZBTB18, ZBTB25, ZBTB33, ZBTB35, ZBTB38, ZBTB44, ZBTB7A,
ZBTB7B, ZBTB8B, ZC2HC1A, ZC3H11A, ZC3H12A, ZC3H12C, ZC3H14, ZC3H4, ZC3H7B, ZC3H8, ZC3HAV1, ZC3HC1, ZCCHC10, ZCCHC24, ZCCHC7, ZDHHC1, ZDHHC11, ZDHHC14, ZDHHC21, ZDHHC23, ZDHHC3, ZDHHC7, ZDHHC8, ZDHHC9, ZEB1,
ZFAND1, ZFAND6, ZFAS1, ZFC3H1, ZFHX3, ZFP1, ZFP3, ZFP36L2, ZFP62, ZFP90, ZFR, ZFR2, ZFX, ZFYVE1, ZFYVE9, ZGRF1, ZKSCAN1, ZKSCAN5, ZKSCAN8, ZMAT1, ZMAT3, ZMIZ1, ZMIZ2, ZMPSTE24, ZMYM2,
ZMYM3, ZMYM4, ZMYM6, ZMYND11, ZMYND19, ZMYND8, ZNF106, ZNF107, ZNF138, ZNF148, ZNF154, ZNF160, ZNF185, ZNF189, ZNF195, ZNF200, ZNF207, ZNF211, ZNF22, ZNF226, ZNF227, ZNF232, ZNF252P, ZNF254, ZNF256,
ZNF260, ZNF263, ZNF268, ZNF276, ZNF277, ZNF281, ZNF282, ZNF283, ZNF287, ZNF302, ZNF316, ZNF317, ZNF320, ZNF322, ZNF329, ZNF346, ZNF35, ZNF350, ZNF358, ZNF367, ZNF37BP, ZNF395, ZNF407, ZNF407-AS1, ZNF415,
ZNF419, ZNF423, ZNF426, ZNF428, ZNF432, ZNF436, ZNF443, ZNF451, ZNF460, ZNF462, ZNF469, ZNF490, ZNF507, ZNF510, ZNF512, ZNF512B, ZNF518B, ZNF519, ZNF521, ZNF530, ZNF552, ZNF557, ZNF558, ZNF585B, ZNF594,
ZNF598, ZNF599, ZNF606, ZNF610, ZNF614, ZNF615, ZNF627, ZNF629, ZNF638, ZNF644, ZNF652, ZNF654, ZNF658, ZNF664, ZNF692, ZNF697, ZNF703, ZNF706, ZNF711, ZNF713, ZNF721, ZNF740, ZNF746, ZNF766, ZNF767P,
ZNF770, ZNF778, ZNF780A, ZNF780B, ZNF787, ZNF789, ZNF800, ZNF805, ZNF827, ZNF830, ZNF84, ZNF846, ZNF879, ZNF93, ZNG1A, ZNHIT3, ZNHIT6, ZNRF3, ZPLD1, ZRANB1, ZRANB2, ZRANB3, ZSCAN18, ZSCAN26, ZSCAN31,
ZSCAN9, ZSWIM6, ZSWIM7, ZWINT, ZXDC, ZYG11B, ZZZ3

Down-regulated or lower (25):
AAK1, AI800518, AL598623, ALKBH7, AW469515, BC026007, C6orf118, CFAP126, CYP2A7P1, HTR3A, ICMT-DT, KCNJ9, KLF2, LOC100169752, LOC100507066, LOC728342, LRP1, MEIOC, MIRLET7BHG, RPLP1, SLC26A1, SPATA31E1, ST18, ZC3H3, ZNF497

Gene list: pcgf2 17452456 medulloblastoma lof human gpl570 gds2724
Study: GDS2724
